Organism: Rattus norvegicus
Source: Enrichr library DrugMatrix
Set type: genes differentially expressed in rat or human cells and tissues after a compound
Resource: https://ntp.niehs.nih.gov/drugmatrix/

Up-regulated or higher (316):
Acadl, Isca2, Psmb10, Mgmt, Bsg, Cyp7a1, Cox7b, Mrpl14, Cops6, Rpl29, Lrig3, Rnls, Tsku, Skap2, Sulf2, Spp2, Fabp2, Cyp51, Slc38a4, Cela1, Hsd17b2, Rcl1, Atp6v0b, Atp5mc2, Tbca,
Ei24, Prdx2, Nit1, Clu, Rdh16, Cope, Adh4, Naxd, Cavin3, Prdx4, Tnfrsf9, Fam162a, Pabir1, Enc1, Pbld1, Vdac2, Pigr, Stx5, Psmb4, Mrps23, Rarres2, Urod, Cfl1, Gstt3, RT1-Da,
Ttn, Serpina3n, Map2k5, Lyplal1, Fth1, Kcna2, Ctsl, Pkdcc, Rps17, Ndufs7, Slc2a2, Plaat3, Psmb3, Hnrnpm, Selenof, Psme2, Hmgn1, Smad5, Gars1, Slc25a25, Ppp2cb, Ppie, Serpina11, Stard10, Tmcc2,
Uxt, Apoc1, Phlda3, Abhd2, Cr1l, Ugp2, Pfdn5, Fkbp11, Ivns1abp, Tln2, Masp2, Gch1, Slpi, Iah1, Glrx3, Tyrobp, Nop9, Gabarap, Cops4, Sephs2, Dus1l, Nubp1, Rbks, Lgals3bp, Emc3,
Mif, Tmem205, Ndufb8, Rps3a, Xylb, Adprs, Cpt1a, Plac8, Hectd1, Retsat, Lrrc42, Acad8, Rfc1, Psmc2, Cdkn1c, Cpn1, Araf, Cyp1a1, Lgals8, C18h18orf32, Plcg1, F5, Tmed9, Cstb, Pecr,
Ugdh, Mrps33, Mpp1, Psmd4, Timm10, Tmbim6, Anpep, Eif4a1, Cfap20, Atp5pb, Perp, Nlgn2, Atp5f1a, Psmb7, Tgm2, Cyp4f6, Ldha, Pgrmc1, Mpc1, Hsd3b7, Gstt1, Ephx1, Ndufa3, Akr7a3, Use1,
Vps51, Polr2i, Comtd1, Selenop, Pgap6, Tacr1, Cxcl9, Ndufb11, Dhrs3, Csad, Abcc2, Mrpl53, Txn1, Tst, Herpud1, Vmp1, Eef2, Mrps7, Acadvl, Gpha2, C9, Tagln2, Wdr83os, Rhoa, Mat2b,
Itpa, Gckr, Tpd52l2, Eif2s1, Cbr4, Ndufb7, Pacc1, Slc7a12, Pck1, Ttc19, Akr1a1, Asgr1, Nme2, Selenow, Park7, Pmpca, Atp5mc1, Dnpep, Serpina7, RGD1561181, Gstm1, Tmem176a, Rps10, Cdkn1a, Washc3,
Aifm1, Nme1, Glul, Ctsf, Itm2c, Mrpl17, Fbxo9, Rrp7a, Mpst, Tars2, Mdh2, Nr1h3, Lamp1, Lcat, Cth, Myh9, Rab11a, Pon1, Rpl23, Hsd17b10, Gsta2, Rpl32, Apoa5, Plk2, Nsmce1,
Wbp2, Enpp2, Cd74, Amfr, Ltap1, Sar1b, Prph, Rps8, Nhej1, F10, Ubqln1, Cxcl1, Psmd13, Sdf2l1, Plbd2, Ces1c, Gc, Tnf, Acads, Ldhd, Rps15, Uqcc2, Rps19, Rhoc, Pgls,
Hadhb, Fmo1, Lamtor4, Depp1, Acaa2, Rnf114, Tpt1, S100a4, Selenoh, Eef1b2, Wfdc2, Btg2, Rps11, Vegfd, Cxcl10, Commd6, Churc1, Ccs, Apoa1, Rnf10, Adi1, Isg20l1, HIST1H4B, Gpnmb, Slc39a4,
Bax, Tmem208, Nfe2l2, Rpl39, Exosc4, UGT1A6, LOC679725, Pold4, Trappc6a, Sumf2, Mpnd, Urah, Prdx1, Cdh1, Psma6, Sdhb, Gipc1, Pfdn1, LOC302085, Sert1, Psmb9, Lyz2, Rpsa, Cideb, Nudt16l1,
Mrpl32, Alb, Pdcd6ip, Psmc1, Dstn, Nap1l4, Jade1, Dctpp1, Slc22a1, Fetub, Rps20, Pts, Mrpl18, Tspan31, Klf9, Ccng1

Down-regulated or lower (284):
Ang, Man2a1, Mst1, Mbl1, Polg2, Cpb2, Slc22a7, Me1, Hspa5, Serpina10, Abhd14b, Clec4f, Abhd8, Cdc50a, Bkgd, Slc25a30, Hrg, Marchf6, Papss2, Plrg1, HSD3B, Insig2, Asic3, Cyp2c11, Nupr1,
Msmo1, Nnt, Pklr, Snrnp25, Sult2a1, Fgb, Fads2, Abcb11, Atp5mc3, Tat, Gls2, Nsun2, Hp, Calm2, Hpn, Ttc13, Nlrp6, Enpep, Hsd17b12, Tmed7, Rbbp7, Popdc2, Med25, Nipsnap1, Acox1,
Clp1, Smim14, Otc, Cyp3a18, Rcbtb2, Vtn, Glod5, Hspa8, Psma5, Kmo, Sdhd, Osgin1, Aldh3a2, Mrps5, Vkorc1, Mat1a, Ebp, Ibsp, Cyp2e1, Dusp11, CES5, Agpat2, Ugt2b15, Faap24, Pxmp2,
Eif5, Cxcl12, Mtarc2, Cept1, Hacl1, Haao, Dpyd, Pah, Pemt, Prodh1, Eci3, Phb2, Kgd4, C3, Ehhadh, Htra1, Vegfa, Cisd1, Sub1, Cyp3a23-3a1, Fabp1, Abcb6, Gnmt, Rbp1, Tgoln2,
Notch2, Pfkfb1, Rida, Adipor2, Ssx2ip, Tspan12, Inmt, Hadh, Bckdhb, Avpr1a, Snx3, Arhgef19, Ahcy, Fcna, Cyp1a2, Dmgdh, Slc19a2, Fmo5, Acadm, Mtarc1, Ethe1, Sod2, Prodh2, Znrf1, Aox1,
A2m, Oaf, Glyatl2, Slc10a1, Ddc, Ldhal1, Psph, Uqcrh, Mgst1, Acss2, Cp, Sc5d, Cbs, Selenbp1, Slc40a1, Prxl2b, C4bpb, Mogs, Acsl1, Gdi2, Kdelr2, Hebp1, Amacr, Tarbp2, Mtch2,
P4hb, Dnajc15, Icam1, C1qa, Pdia3, Shmt2, Ola1, Rab5if, Abi1, Stmn1, Nedd8, Sult1a1, Acy1, Mal2, Eif4g2, SULT1C1, Kynu, St3gal6, Ankrd13c, Dcxr, RGD1564906, C4bpa, Ppp1r3c, Scp2, RGD1565157,
Plpbp, Cd14, Egfr, Cyp2f4, Nt5e, Aadat, Nit2, Kank1, Furin, Ca3, Tmed2, Col4a1, Psma4, Cyp2c22, Echs1, Echdc1, Ndufb5, Sod1, Slc22a18, C1qb, Immt, Dapk1, Serpind1, Serpina3c, Acly,
Itih4, Csrp1, Il1rap, G6pc1, Fabp7, Enpp3, Comt, Hsd17b6, Atp1b1, Dhtkd1, Ccdc47, LOC120101643, Rab38, Baat, Aadac, Uox, Acsl4, Sigmar1, Macrod1, Idi1, Chchd3, Zfp36l1, Rpl6, Srd5a1, Gldc,
Abcc6, Dgat2, Maob, Rps6, Serp1, Hmga2, Ppa1, Pgk1, Mrps35, Cyp2c6, Adtrp, Creg1, Clpx, Decr1, Tmem97, Tfrc, Galnt11, G0s2, Fbp1, Capn15, Cd302, Cfi, Smpd1, Pdia4, Pcca,
C13h1orf115, Reln, Rpl10, Cyb5a, Akr1c14, Ccl6, Gda, Ftcd, Stac3, Azgp1, Slc37a4, Slc6a13, Rnf128, Nrep, Nsdhl, Rdh11, Rpl12, Rpl10a, Cyp2a2, Pmvk, Apcs, C1qc, Itih3, Fgf9, Fasn,
Aspg, Ppif, Tmem14c, Adh1c, Lamtor2, Havcr1, Cxxc5, Fads1, Helz2

Gene list: Aflatoxin B1-0.3 mg/kg in CMC-Rat-Liver-1d
